Set: Mgea5 KO mouse GSE52721 sample 2324
Species: Mus musculus
Database: Enrichr library Gene Perturbations from GEO
Study: GSE52721
Set type: genes differentially expressed after knockdown, knockout, mutation or overexpression of the named gene
Resource: http://www.ncbi.nlm.nih.gov/geo/

Up-regulated or higher (223):
2010300F17Rik, 2200002D01Rik, 2310030G06Rik, 2310076G05Rik, 4930429B21Rik, 5730409N24Rik, 6720475J19Rik, 8030497I03Rik, A230058F20Rik, Acta1, Acta2, Actc1, Actg2, Aif1l, Aldh1a2, Ankrd1, Ano3, Ass1, AU021760, B130021B11Rik, Bcam, Bdnf, Bmper, Bok, Btg2,
Card10, Cav1, Cavin2, Ccdc68, Ccl20, Ccn1, Ccn2, Ccng1, Cd24a, Cd55, Cd59a, Cdc34, Cdh6, Cdkn1a, Cdkn2b, Cgref1, Cnn1, Crim1, Crip2, Crlf1, Cryab, Csrp1, D030029J20Rik, D5Ertd255e, D5Ertd505e,
Dgkk, Dleu7, Dsp, Dusp1, Dusp4, Dusp5, Dusp9, Ecm1, Eda2r, Edn1, Efemp1, Egr2, Emcn, Epha2, Ephx1, Ephx2, Erdr1x, Ereg, Ets1, Eva1a, F2rl1, Fam174b, Fam89a, Fbxo32, Fgf9,
Filip1l, Foxs1, Fstl3, Gadd45g, Gask1b, Gata3, Gbp2b, Gja3, Gjb2, Gjb3, Glipr1, Gm14419, Gm19966, Gpr39, Gprc5a, Gsto1, Gucy1b1, H2ac18, H2bc13, H2bc4, H3c14, H3c15, H3c2, H4c1, H4c8,
Hbegf, Heph, Hmcn1, Hmga2, Hmgcll1, Hoatz, Hspa1b, Hspb1, Il1rl1, Irf6, Irgm1, Itga7, Kcnk1, Kcnmb1, Klhdc8a, Klhl30, Krt18, Krt19, Lbh, Ldb3, Lims2, Llgl2, Lmod1, LOC100505088, Loxl2,
Lpin3, Lrrc3b, Lrrfip1, Ltbp2, Ly6c1, Ly75, Map3k7cl, Mapk13, Mcam, Mfge8, Mical2, Mmp9, Mogat2, Mybl1, Myh3, Myl1, Mylpf, Myocd, Myog, Myom1, Naalad2, Nes, Nipal4, Npr3, Nrg1,
Ntf3, Ntn4, Nuak2, Nupr1, Olr1, P3h2, Pappa, Parm1, Pcolce2, Pdgfd, Perp, Pierce1, Plaur, Plp1, Pmaip1, Ppm1j, Ppp1r14a, Prdx6, Prkg2, Procr, Ptgs2, Ptprn, Tns1, Rap1gap2, Raph1,
Rb1cc1, Rgs4, Rgs5, Rnf128, Rprm, Rusc2, Scn3b, Scn7a, Serpinb6b, Serpinb9b, Serpine1, Sfn, Slc1a6, Slc6a15, Slco4a1, Slitrk5, Sncg, Sorbs1, Spsb4, Stbd1, Stmn4, Styk1, Synm, Syt14, Tcim,
Tfpi2, Tinagl1, Tll1, Tm4sf1, Tnfrsf12a, Tnfrsf23, Tnnc1, Tnnc2, Tnni1, Tnnt2, Tpd52l1, Tpm2, Tppp3, Tslp, Tspan2, Ttc9, Tuft1, Uchl1, Vgll3, Vnn1, Ywhaz, Zcchc10, Zfp53

Down-regulated or lower (377):
6030458C11Rik A2m A4galt AB124611 Abi3bp Adam8 Adgre1 Adgrg2 AF251705 Agtr2 AI467606 Alox5ap Angpt1 Angptl6 Ankrd37 Anpep Apobec1 Apoe Aqp4 Arg1 Arhgap20 Arrb2 Arsi Arsk Asphd2
Atp6v0e2 B3gnt8 Blnk Bnip3 Bst2 Btk C1qa C1qb C1qc C1s1 C3ar1 C5ar1 Ca11 Ca3 Ca9 Cacna2d3 Capn6 Cpb1 Ccl12 Ccl2 Ccl27b Ccl3 Ccl4 Ccl6 Ccl9
Ccr1 Ccr5 Cd14 Cd180 Cd200r4 Cd300lb Cd300ld Cd300lf Cd48 Cd52 Cd53 Cd68 Cd83 Cd84 Cd93 Cdc50b Cdkn1c Cend1 Cep83os Cfp Ch25h Chchd10 Clec11a Clec14a Clec4a3
Clec4d Clec4n Clec5a Clmp Clybl Col14a1 Col24a1 Col6a1 Col6a2 Col6a3 Col8a2 Col9a1 Col9a3 Comp Coro1a Coxfa4l2 Cpxm2 Crmp1 Crym Csf1r Csf2rb Ctss Cx3cr1 Cxcl15 Cxcl16
Cxcl5 Cybb Cysltr1 Cyth4 D19Ertd409e D430019H16Rik Dbp Dkk2 Dlk1 Dmrt2 Dok2 Dpt E030030I06Rik E330018D03RIK Ebf4 Ebi3 Ecrg4 Egfl6 Egln3 Ehhadh Emb Emilin2 Enpp5 Eps8 Evi2b
F13a1 Fam229b Fcer1g Fcgr1 Fcgr2b Fcgr3 Fcrl2 Fermt3 Fes Fgf18 Flywch2 Fmod Foxred2 Frem1 Fsd1 Fyb1 Gatm Gbp10 Gbp2 Gbp3 Gbp6 Gbp7 Gdf10 Gfap Ghdc
Glrb Gm5617 Gng7 Gper1 Gpnmb Gpr183 Gpr34 Gpr65 Gprasp2 Gstk1 Gstm4 Gstt2 Hal Havcr2 Hcls1 Helb Hhex Hk3 Hp Hpgds Hsd17b1 Hvcn1 Id2 Ifi202b Ifi27
Ifi27l2a Ifit1 Ifit3 Igf1 Igfbp3 Igfbp4 Igsf6 Igtp Il1rn Il33 Inpp5d Irak3 Irf7 Irf8 Irgm2 Irx1 Irx3 Irx5 Isg15 Itgam Itgb2 Itgbl1 Itm2a Kcnab2 Kcne4
Kcnn1 Kctd12 Kng1 Lama4 Lgals3 Lgals3bp Lgi2 Lgmn Lgr5 Lilrb4a Lmo2 LOC100504120 LOC100504348 Lonrf3 Lpxn Lrrn3 Lst1 Lum Lyl1 Lyz1 Lyz2 Macrod1 Maf Mafb Matn4
Megf6 Meox2 Mest Mfap4 Mfsd12 Milr1 Mlc1 Mme Mmp13 Mmp3 Mpeg1 Mrc1 Ms4a6b Ms4a6c Ms4a6d Ms4a7 Msr1 Mt2 Mylip Myo1f Myo1g Naglu Naip2 Nampt Nceh1
Ncf1 Ncf2 Ncf4 Nckap1l Nnmt Npl Nrk Nrros Nudt21 Nxpe4 Oas1a Oasl2 Oga Olfml1 Olig1 P2ry12 P2ry6 Pagr1a Pantr1 Parp10 Parp9 Pcdh8 Pdgfra Pdk1 Pdp1
Penk Pf4 Pgap2 Pheta2 Phex Pik3ap1 Pik3cg Pirb Plac8 Plcg2 Pld4 Plek Ccn3 Plxna2 Podn Pou3f4 Ppp1r3b Prkch Ptchd1 Ptprc Rab3il1 Raet1a Reep6 Rerg Rgs18
Rps4l Rsl1 Rtl3 Rtp4 S1pr3 Sash3 Scara5 Cd36 Scd2 Scg2 Scube2 Selenbp1 Selenop Sema5a Sfrp2 Shisa3 Shtn1 Sirpa Slc15a3 Slc16a2 Slc16a3 Slc26a7 Slc40a1 Slc7a8 Slfn2
Slfn8 Slfnlnc Smagp Smarca2 Sncaip Sned1 Socs3 Sox9 Spdyaos Spi1 Srgn Srpx St8sia4 Stab1 Stag3 Stard8 Stat1 Stat2 Steap3 Syce2 Tal1 Tcfl5 Tenm4 Tgfbi Tgfbr3
Tle2 Tlr1 Tlr13 Tlr2 Tm6sf1 Tmem106a Tmem121 Tmem178 Tmem26 Tmem87a Tmsb15l Tnfrsf13b Lcp1 Trim30a Txndc16 Tyrobp Usp11 Usp18 Was Wfdc17 Xlr3b Zfp395 Zfp423 Zfp661 Zfp874a
Zic1 Zranb3
